Perturbed factor: CNOT7 (DataSet_04_061)
Species: Homo sapiens
Database: KnockTF
Method: differential expression after knockdown or knockout of a transcription factor or cofactor; direction is not given

Most changed genes, in the source's order (500):
DYDC2, SEPTIN4, PGLYRP4, CEBPE, MGAM, TTC39C, GPR4, NHSL1, GBP3, DUOX2, RRAD, ULK2, ASZ1, NPY1R, FER1L4, GALNT3, CCNJL, TANC1, ELF3, ABCA9, DCLK3, LOC100294362, CPLX3, KIR3DL3, LRRTM1,
GTF2A1L, NR2F1, H3C6, DRC3, SLC6A4, KIR3DL1, MSH4, COL4A6, ANKRD33, FAM50B, KIR2DS4, SLC5A11, PLS3, ZCCHC18, LYG2, PI16, SLC6A13, CD14, REEP1, RUNX1T1, BST1, WWC1, OLFML2B, NPB, ZSWIM5,
CNOT7, ADAMTS17, HUNK, PLPP3, ADAMTS9, PSD3, PBX1, SPOCK2, TEX14, DLEC1, GRM7, ZNF667, CPXM1, LYNX1, ALOX12, PLEKHA6, MAGEA11, CD79B, CYP2C18, RBM46, NKX3-1, ABCB11, CEACAM22P, ABCA6, ARMC3,
TCEAL7, SLAMF7, CLEC3B, CTNNA2, TFEC, HEY2, CPM, ANKRD30A, NAP1L2, PCDH18, SPARCL1, MAGEB6, ACVRL1, FGD2, OR52A1, LRRC25, DUOXA1, LIMS2, CD209, WDFY4, CAPN11, CIMIP5, RBPMS, RBMXL3, SNORD22,
HMCN1, DPYS, TKTL2, TGIF2LX, SFRP5, ANO2, TMEM132B, FAM171B, SHROOM2, DENND2A, F2RL1, ARSD, ZNF560, SLC1A2, CATSPER4, RIC3, H19, COL20A1, NCF4, FOXJ1, KCNE4, CADM3, HSPB7, SAMD12, GZMM,
RPA4, RPLP0P2, SPP1, SEMA6A, TMEM184A, ZFR2, RFPL4A, PEDS1-UBE2V1, MUC20, HPN, PROX1, ALPK3, ATP6V1C2, LRRTM2, TUBA3E, ABI3BP, FAM131B, ZMAT1, EFNA5, NCCRP1, C17orf107, INMT, ZFP91-CNTF, GPX5, OTOP2,
MYO15A, BOLL, STK32B, BARX1, ADAP2, LTF, CCL3L3, TSPAN7, HIF3A, ACTA1, ZIC1, COL11A2, SLAMF6, NPHS1, CDHR3, ATP1B4, CFB, GRIK1, TRIM74, NTN5, CABLES1, SIGLEC6, SLC6A15, MYO3A, MFNG,
SRPX2, GHR, GRIA2, TRIM54, NTRK3, ETNK2, ST14, AFAP1L1, HPD, JAML, PIGR, GIMAP8, CCNI2, LOC93432, LOC100130950, CLEC18A, PAQR8, ENG, SLC2A9, KLHL35, NXF3, SH3RF2, CD24, TGM5, XCL1,
NCF1C, TEX13B, MUSTN1, ABCC11, SSX5, PLAT, AKAP4, SHISA4, SLC45A3, EBF4, FGD1, RNF112, MYRIP, SLC26A9, CSF1R, LOC100379224, ADRA2B, TEKT5, CDH1, SNCAIP, ESPNL, PCP4L1, IFIT1, YPEL4, GFRA3,
HEG1, PLA2G2C, PKHD1L1, GZMB, FAM167A, NCF1, TAL2, IL6R, ACP5, H1-1, OTUD6A, LDB2, DNAI1, SCML1, NLRC4, LAMB4, NRP1, LCT, PRKCG, OR7C1, GCNT3, ECE2, CRIM1, KRT78, SYNPO2,
LRRN4CL, RRH, FSCN2, CYP3A5, KRT13, CHI3L2, PRAM1, EPB42, RECK, PSMB8, C19orf38, CRYM, NTS, FNDC7, ACTG2, CHRFAM7A, XAGE2, BMF, SP6, RNASE1, VASH2, TMPRSS15, SCN3B, F2, SLC38A3,
TNF, ITGAM, FSTL4, MDGA1, SLC41A2, POPDC2, CCR7, CPNE9, PLCL2, FLJ30679, ACSL6, TRIM73, ATP8B4, NXN, ANKRD35, ADAM19, TNS4, SIGLEC10, COL7A1, ZNF836, LOC284344, ZNF165, IQSEC3, DTX4, DISP2,
BEND2, TXK, CAPN3, KIT, ACP3, SLC12A3, EDN1, COL16A1, DOCK3, CDH20, COBL, COL12A1, EYA4, SLC16A10, KLHL29, IFIT2, DPPA4, GNAI1, NCAN, TRPM1, NR5A1, GPR84, CACNG8, FBN3, NLGN4X,
MPZL2, PGM5, MYO7B, ALCAM, MCC, KRT27, TDRD6, MRGPRX2, MRGPRE, MYT1L, FSIP2, SH2D5, OR1F2P, NAP1L6P, DCAF8L1, NFAM1, LOC153910, PSG4, PCDHAC2, MRC1, FCGBP, PARP10, TMEM232, SRPX, AP1M2,
IL1R1, LBH, ALG1L2, FARP1, KCTD17, SOX5, MT1G, PDGFRB, BCL2A1, GABRG1, ZFP2, SLC4A11, DUOXA2, LOC100240735, CYRIA, LRRC2, INHA, FAM194C, FCGR1BP, GAL3ST4, NR1H4, CLCA1, CD84, SDK2, GPR50,
P2RX3, FOLR3, PPP1R1B, DAB2IP, MYO10, CCNB3, SLC5A12, EPS8, ARSL, RHBDL2, GOLGA6C, DTX3, GPBAR1, TAS2R13, XKR9, DNM1P35, HDC, AQP11, SLC23A1, C1orf116, BOLA1, SAMD3, PDE6G, TJP2, MAT1A,
GPR20, TEX13A, TNS1, KLK8, IGSF9B, GRIN3B, LEFTY2, SMAD1, ENTPD3, TRIM2, HEYL, C9orf153, TP53INP1, NAALADL1, BCL6, FPR3, GPR83, PLLP, C1QTNF5, RIN3, H2AB1, FCRLA, GJC3, CFP, CSF2RB,
SEMA3C, MYH7, PCSK5, HRH2, CD86, VIPR1, GBP1, LBP, RGN, ADAM20, DUOX1, SLC14A1, ARK2C, TNFRSF11A, NPHP1, DOCK5, DUSP15, ABCA10, AUTS2, FRZB, VSNL1, SGCB, EVPL, GRAMD1C, NEUROG2,
LDLRAD2, UGT2B15, CASP4, SULT1C2, GPX3, GIMAP1, TSPYL3, UGT1A8, PCDHGA7, PCDHGA8, TBC1D3, VAMP5, GRIK5, LGMN, CRLF1, LGALS3BP, ESR1, UBQLNL, LOC100134368, HGD, RIMBP3, CD70, DHH, CELF6, CNIH3,
OSM, RNASE6, CES4A, FES, ZNF541, DISP1, ASB5, ESRG, PADI4, DPY19L2, PLXNC1, PLPP4, ODAD3, SLC66A3, OR51I1, PDE2A, ALAS2, FREM1, SYCE1, MMP23A, CDK18, TMEM59L, DNAJB2, RHCE, GDPD2
